Organism: Homo sapiens
Source: KEA3, L1000FWD kinase drug targets library
Content: genes that change under drugs that target the kinase (L1000)

Genes (414):
ZBTB20, ATP2B4, COPA, SLAMF7, SLPI, SLC4A4, C4BPA, GATM, CXCR4, MT1HL1, FBLN1, CCL2, SLC1A1, DDIT3, XPOT, KCNS3, SERPINB2, CNOT2, TCL1A, MMD, DEGS1, DSE, SPON1, MCF2L, COMP,
CLDN4, CCN2, ADH1B, NPY1R, PCP4, AXL, SCARB2, TPI1, SHMT2, CALR, MAN2A1, ATP1B1, NR2F6, GOLT1B, LRRN3, LRRC15, CCNA1, EMP1, S100A7, IFI44L, KIF20A, CXCL6, NVL, WLS, PRKAB1,
MEOX2, IL6, IRS1, HFE, SAP30, ANXA6, YARS1, NDNF, PSAT1, RABGAP1L, DEPTOR, WARS1, EIF2S3, HLA-E, ENPP2, SSR1, STC2, PDCD4, ST6GALNAC2, PAPOLA, NFKBIA, CPS1, TNFSF10, LGMN, RETREG1,
ATP2A3, LAMC2, DDX17, NRCAM, C1S, IGFBP7, DKK1, FKBP5, DEFB1, MTARC1, ITGA6, COL5A1, PSPH, USP10, RBP4, TAGLN2, PFKL, C1RL, SH3YL1, BEX3, IL32, GARS1, CCNB2, GPX3, TUBB4B,
PPP3CB, PACSIN2, TNNT1, ELF3, HACD3, VEGFA, NIBAN1, SNAI2, HSPH1, CYP4B1, IGFBP3, SUV39H1, SFTPD, TXN, MMP7, FKBP1A, IFI44, PHGDH, PI3, SEL1L, GNS, PTX3, DPP8, PDZD2, FXYD3,
IGL, PCK2, EPB41L4B, TAF9B, MT1E, CP, TNIP1, CALU, PUF60, OGT, OLFML3, HMGCS1, CELF2, CCL20, GSTM3, MAPK14, TBC1D31, BCAT1, MT1G, MT2A, KRT16, ALB, EPCAM, FBXW7, ZNF544,
TOX, DNAJB1, PECAM1, AMZ2, MT1M, KRT6B, POLR2L, LMAN1, SEC63, ETV1, LRRC17, MLF1, SKAP2, LIMD2, TMEM14A, PIK3CD, PPP3CA, FASN, EPB41L1, SPRR1A, CPD, CXCL8, AARS1, MTCL1, SCNN1A,
IRS2, PTGER3, INSIG1, TSPAN1, HDAC9, SFN, EFHD1, DCAF10, DND1, HSPA1A, CLU, SPRR1B, ZFP36L1, PEG3, SOX4, ID3, SLC39A6, MAVS, CCN1, THBS4, ALDH1A3, STAT4, CDC27, CTTN, TGFA,
SARS1, MTHFD2, COL9A2, RIPOR2, GABRP, KLF4, NEFM, HSPE1, SPIB, RHOB, USO1, G0S2, RELB, LDB2, KRT17, PLA2G2A, MBNL2, CNOT4, GEM, PRKAR2B, MAP2K3, CRYAB, F12, WFDC2, CREB3L2,
SRC, BMP2, NID2, DNAJB9, TNFRSF11B, SMPDL3B, DNAJB6, H4C3, C1R, TLE1, NEDD4L, PDLIM5, SOD2, SFTPC, DCN, DLD, SNRPE, XPO7, SLC7A11, IGFBP5, CTAG2, SRGN, LYPD1, KCTD12, HSPA8,
CADM1, ACLY, ATP11B, CHI3L1, STK39, TNFAIP2, DYRK3, CD24, FDX1, EVI2A, ASNS, SLC47A1, YBX3, SLC3A1, ID1, GREB1, FN1, CALCOCO2, WIPI1, CAP2, TAX1BP1, HES1, CXCL1, ASL, MDFIC,
RDX, ANKRD10, ZNF652, CHAC1, TIMP3, MAGEA4, SCG5, HSPA13, MT1H, HOPX, CFDP1, PSMD2, MAGED2, SLC75A1, STK26, S100A2, IGHD, TM4SF1, HERPUD1, MARS1, FASTKD5, MARK1, ESRRG, TAOK3, LUM,
DSTN, H2AC6, MYOF, ABCC4, CLIC4, SLC1A4, CD9, HSPA6, FBXO11, C3, RARRES2, TOM1L1, WEE1, EPRS1, KRT6A, UBE2J1, TMEM47, COL5A2, RHOBTB3, SPATS2, DZIP3, MT1X, STC1, ELL2, HSPB1,
ODC1, RFK, SLCO4A1, JUNB, KANK1, BIRC3, AMIGO2, SCAF4, PON2, PPP1CB, PLEKHB1, CARS1, MNDA, GJA1, CUEDC2, DAXX, GCH1, FKBP14, CIAO3, AMFR, KRT19, GFPT1, CLDN3, DNAJA1, LAMB1,
FOSB, CXCL2, DDIT4, FZD2, ZCCHC2, CFD, PPARG, ZZZ3, PHLDA2, MAPT, MFAP5, FABP5, PRR7, COPS7A, LMO4, WFS1, KYAT3, BIK, SLC26A3, RPS6KA1, MYB, MYO6, EEF1A2, COL8A2, ENO2,
CXADR, TFPI2, MTDH, ENC1, MMP3, SFTPA2, BCL11A, SOBP, LGALS1, MT1F, CDC5L, SRP72, CBR3, PPOX, TSC22D3, TMED2, NR4A2, IRAG2, EML4, RIPK4, TMX4, ATP6V1A, AKR1C3, APOD, TRIB2,
COL1A1, IFIT3, COG7, SYBU, ITM2A, MARCHF8, CD200, TNFAIP3, ORM1, SLC43A3, TCEAL9, CA2, RPL38, CYTIP

Set: IKBKB CPC006 SW948 6H:BRD-K51575138-001-01-7:10
